Organism: Mus musculus
Source: Enrichr library RNAseq Automatic GEO Signatures Mouse
Set type: genes differentially expressed between conditions of a GEO RNA-seq study

Up-regulated or higher (250):
Lgals9, Dlc1, Igf2, Lmod1, Cdon, Pawr, Hspa2, Ctxnd1, Afap1, Trabd2b, Map1lc3b, Deptor, Tbx15, Lama2, Dcaf8l, Emb, Pdk4, Pdcd4, Fkbp14, Ube2h, C1s1, Ephx1, Arrdc4, Sfrp2, Pdzrn3,
Col12a1, Crebrf, Mindy2, Reck, Tgfbi, Arsa, Glis3, Tob2, Abhd4, Tmt1a, Eya4, Slc38a2, Ctla2a, Plpp3, Zfp503, Steap3, Calcoco1, Smim14, Epha4, Lum, Adamts5, Pkdcc, Slc37a3, Hs6st2, Tmem45a,
Rigi, Trp53inp1, Pcdhb7, Colec12, Rnase4, Pdgfrl, Il17rd, Smoc2, Vwa5a, Pdp1, Mmp19, Lxn, Arhgap29, Foxf1, Gstm2, Pld3, Plekha4, Dtna, Bicc1, Elavl2, Tmem106a, Dclk1, Pmp22, Nfib, Mid1,
Tagln, Npnt, Adamts2, Wipi1, Sp140, Acta2, Dio2, Itm2c, Fhip1a, Adam23, Fam135b, Vegfd, Trim12c, Gm5862, Ctso, Mylip, Prelp, Fuca2, Rhox5, Grina, Mettl27, Tmem150a, Rnd3, Hdac11, Dkk3,
Rcn3, Shox2, Npc2, Sparcl1, Aoc3, Cped1, Id4, Itm2b, Smarca1, C1ra, Mapkapk3, Nagk, Pink1, Rora, Lmcd1, Rgs4, Sft2d2, Idh1, Itga8, Sik1, Aff3, Actr3b, Fat4, Sned1, Ccn5,
Ptx3, Thsd7a, Fam114a1, Enpp5, Slc12a2, Mfap5, Msrb3, Cdo1, Il11ra1, S1pr1, AW551984, Cxcl12, Mylk, Gpc4, Lurap1l, Ypel3, Gli2, Maf, Ptprm, Sfrp1, Tap2, Ca13, Kdm5b, Naalad2, Sash1,
Fgfr2, Gpc6, Ly6a, Lrrc17, Itpkb, H2-K1, Ogn, Lox, Dlk1, Gas6, Phactr1, Gm4294, Aspn, Islr, Atxn1, Adamts9, Antxr1, Copz2, Mtss2, Marcks, Rasl11a, C1rb, Scara5, Plpp1, Gulp1,
Fzd1, Heg1, Lama4, Ctsa, Ptn, Appl2, Pdk2, Lrrn4cl, Rara, Gfra2, Anxa6, Lpl, Selenom, Gaa, Lsp1, Tcp11l2, Mxd4, Lgals3bp, Fcgrt, Trp53inp2, Mgst1, Aldh6a1, Hbp1, Ttyh2, Ctsk,
Adm, Fzd4, Vdr, Gas1, Nxn, Fam13c, Six1, Tgfb2, Id3, Postn, Fgfr1, Tapbp, Apba1, Gpnmb, Ccpg1, Agtr2, Zfp781b, Timp3, Eya1, Boc, Srgap1, Atg12, Actg2, Serpine2, Selenop,
Prickle1, Gns, Cdh11, Tcf7l1, Grn, Rin2, Wdfy1, Pnp, Parp3, Trnp1, Ifi44, Rap2a, Ccng2, Rnf144a, Ctdsp2, Sema3f, Ednra, Ap3s1, Calml4, Myl9, Capn6, Ablim1, Glt8d2, Rassf2, Nid2

Down-regulated or lower (250):
Abcc4, Abcf2, Acer3, Ahcyl, Ak4, Alcam, Angptl2, Anln, Anp32b, Anxa3, Anxa8, Aqp1, Arhgap11a, Arhgap22, Arl4c, Bnc1, Asns, Ass1, Atad2, Atad5, Rad54l, Aurkb, Bcar3, Bop1, Bub1b,
Bzw2, Cbx5, Ccn1, Ccn2, Ccnd1, Ccnf, Cd109, Cd300lb, Cdc25b, Cdca2, Cdca7, Cdh19, Cdh2, Cdt1, Cenpe, Chaf1a, Clspn, Cspg4, Cstf2, Cux1, Dbf4, Ddit4, Ddx21, Ddx27, Ddx39a,
Dkc1, Dnajc2, Dock8, Dpy19l1, Dpysl3, Dtl, Dusp5, Dusp6, E2f7, E2f8, Ebna1bp2, Efnb2, Egr1, Eif1ad, Eif3b, Endod1, Epha2, Ercc1, Ereg, Espl1, Etv4, Fam110c, Fanca, Fgf2, Flrt2,
Fosl1, Foxk2, Fxyd5, G6pdx, Galnt7, Gart, Gclc, Rgs16, Gemin5, Gja1, Gm10053, Gm13237, Gm4735, Gnb4, Golim4, Gpc1, Gpr149, Gprc5a, Gpt2, Grem1, Haus6, Hbegf, Heatr1, Hirip3, Hmga1,
Hmga1b, Hspa4l, Hyou1, Iars1, Ier3, Ifrd2, Inhba, Rif1, Ipo7, Iqgap3, Itga3, Itga6, Itgb7, Jun, Kcnn4, Kif18b, Kif4, Kifc3, Kmt5a, Kntc1, Kpna2rt, Lancl3, Ldha, Lhx6, Lig1,
Lrp8, Lyar, Mak16, Mapk6, Mastl, Mb21d2, Mcm10, Mcm2, Mcm5, Mcm6, Mcm7, Me2, Mfap3l, Mfge8, Mrps7, Msh6, Msln, Msn, Mtbp, Mthfd1, Mthfd1l, Mthfd2, Mybbp1a, Mybl2, Naa10,
Naa25, Nav3, Ncapg, Ncapg2, Ncbp1, Ndc1, Net1, Ngef, Nmt2, Noc2l, Myc, Nolc1, Nomo1, Nop2, Nop56, Nsd2, Nucleolin, Nup133, Nup160, Nup205, Oaf, Orc2, Otud4, Pa2g4, Pals2,
Parvb, Pdgfc, Pla2g7, Plaur, Pmepa1, Pola1, Pole, Ppat, Prc1, Prkar2a, Psat1, Psph, Ptchd4, Ptgs1, Ptgs2, Lars1, Pus7, Rabggtb, Rai14, Rangap1, Rap1gap2, Rap1gds1, Rars1, Rbbp8, Rbpj-ps3,
Rcc1, Rflnb, Rin1, RP24-560O24.2, Rrm1, Rrp12, Rrp9, Rtkn2, Sema7a, Serpine1, Sertad4, Spp1, Shc4, Shmt1, Sinhcaf, Slc16a13, Slc29a1, Slc30a4, Slc7a5, Smoc1, Specc1, Srm, Ssrp1, Suv39h2, Tacc2,
Tbl3, Tfrc, Timm8a1, Tjp2, Tk1, Tm4sf1, Tnc, Tnnt2, Tomm40, Top2a, Topbp1, Tpx2, Tsr1, Tubb3, Ubqln4, Uck2, Uhrf1, Urb2, Usp10, Vdac1, Wdhd1, Wdr46, Wnt5a, Yars1, Zfp52

Gene list: Sf3B1 Splice Use Branch GSE72790 1
Study: GSE72790
